# BRD-K25652357

Organism: Homo sapiens
Source: Harmonizome dataset LINCS L1000 CMAP Chemical Perturbation Consensus Signatures
Set type: small molecule perturbation
Association: gene-small molecule associations by differential expression of gene following small molecule perturbation
Measurement: gene expression by L1000 assay

Increased expression (2):
STAP2, NUP85

Decreased expression (4):
TUBB6, CDC20, DNM1L, E2F2
